Gene set: AB-66-IL06_10uM
Species: Homo sapiens
Database: Harmonizome dataset NIBR DRUG-seq U2OS MoA Box Gene Expression Profiles
Description: Dose=10uM, N-[2-[4-[[[2-[(Hydroxyamino)carbonyl]-4,6-dimethylphenyl](phenylmethyl)amino]sulfonyl]phenoxy]ethyl]-2-benzofurancarboxamide, Angiogenesis Inhibitors;MMP-13 (Collagenase 3) Inhibitors targeting MMP13 (Novartis, 9830392)
Link: https://pubchem.ncbi.nlm.nih.gov/compound/9830392
Set type: drug perturbation
Association: gene-drug perturbation associations by differential expression of gene following drug perturbation
Measurement: gene expression by RNA-seq

Increased expression (94):
EIF4EBP1, PGK1, TPI1, P4HB, GAPDH, DDIT4, RPLP2, TMSB10, LOC112694756, TIMP1, ATF4, CA9, RPL31, ENO1, ZP4, RPL37, RPS18, UPP1, RPL18A, TRIB3, EIF1, PHGDH, MZT2A, HLA-B, RPS5,
PIK3R6, NUPR1, MT2A, SLC1A5, RPLP1, RPS2, FAM162A, ALDOC, NOP53, RACK1, C1QL1, UBC, RPS4X, TREM2, RPL23, MTHFD2, RPL13A, RPL28, EEF1A1, DDTL, RPL8, VIM, CEBPB, SDC4, RPL15,
FTL, GPX4, RPL19, RPL12, RPS3, NNMT, MRPL13, RPS19, DNAH10, RPL18, FAU, RPL41, TXNIP, SLC3A2, RPS11, RPS15, LARP6, BLVRB, GDF15, EEF1D, RPS28, CHAC1, ANO9, PYCR1, VKORC1,
LY6E, C11orf24, DHRS3, RPL9, ZNF485, MZT2B, LDHA, IL18, SPNS3, PLOD1, RPL37A, EDARADD, RPL36, RPS20, CSF2, RPL34, RPS27, STC1, GPT2

Decreased expression (12):
DHRS2, TPM1, TAGLN, CLPTM1L, ACTG1, JPT1, TUBB, ANXA2, PSMD2, BIRC5, SPG7, SDF2L1
